# estropipate-4472

Organism: Homo sapiens
Source: Harmonizome dataset CMAP Signatures of Differentially Expressed Genes for Small Molecules
Set type: small molecule perturbation
Association: gene-small molecule associations by differential expression of gene following small molecule perturbation
Measurement: gene expression by microarray

Increased expression (100):
ZZEF1, TSC2, PMS2P3, ZKSCAN5, MTCP1, AFAP1, HUWE1, MMP14, RAB40AL, BMP8B, VDAC3, HEMK1, SPRR1B, RNF125, RPL35A, VPS37A, DSTYK, MTHFD2L, ANP32A-IT1, UTP14A, RCHY1, TLN2, APAF1, NFKBIB, STAT6,
NDUFA2, CLEC11A, NSUN6, RALGPS2, MAP2K5, BEST2, PRRC2C, CD6, FLOT1, VPS50, ZNF652, GPATCH4, SAP30, AKAP11, HDGFL3, KIAA0319L, SBNO1, KCTD17, ATM, PCDHGC3, NCKAP1, BAAT, GLB1L, ITPR2, EEF1E1,
ANKLE2, GNL3L, TXN, SUZ12P1, SULT1B1, CHRNB2, PLK3, LINC00312, BMP7, CEP152, RAD51B, PGK1, COL3A1, PMCH, RECQL5, CSF1, RPLP2, FGF12, CLTCL1, FGFR4, WNT16, RPAIN, KMT2A, PRKCE, NUFIP1,
GALR3, ACOX3, ETV1, REL, EEF1D, TEP1, YIPF4, LCOR, URB1, HOMER3, DHRS7, GPLD1, ELL, EIF5B, DPF1, RETN, AURKA, FUT6, REPS1, ARL2BP, FKRP, TFAP2C, IFT122, TLR2, HUS1

Decreased expression (98):
CCL27, CYP7B1, P2RY6, TEX15, MAP3K14, HAMP, SMAD7, SYNGR3, MCTP2, SPRYD7, MAGOHB, CFAP69, LRRC37A4P, GMPR, USB1, STON1, TEDC2, EGLN3, CD101, ZCWPW1, TUBA3C, PCOTH, NPIPB15, LINC00260, PDE8B,
SLC5A5, ZNF480, CTSO, RNF122, SLC12A9, GTF2A1, ARRB2, H3C8, CRYGC, LDHC, CINP, NEK11, ODF2, NUP62CL, HDAC11, ELMO3, CACNA2D2, BTBD18, KIRREL1, MTA2, MGP, PSD4, TAOK1, SULT2B1, MANBA,
TSPAN2, H4C3, INO80D, RNF2, B3GNT4, GABRA2, EXD3, CDHR2, NOL10, PLA2G1B, HOXA6, HLA-DMA, AXIN1, DDN, CASZ1, CHM, SYT17, PHEX, GPATCH2, GTF3C5, PRB3, CORT, RNF126P1, MLC1, MXRA8,
LMTK1, PLEKHS1, CSF1R, SMR3A, IFI6, HOXC8, SLC9A5, TRANK1, CYP1A1, ANKRD2, H1-3, FCGR2A, NFIX, TSC22D4, GAL3ST4, ZBTB48, RAB3IL1, MRPL44, RPL23AP32, CCDC85C, RPGRIP1L, TIGD6, ZNF214
